Organism: Homo sapiens
Source: Harmonizome dataset CMAP Signatures of Differentially Expressed Genes for Small Molecules
Set type: small molecule perturbation
Association: gene-small molecule associations by differential expression of gene following small molecule perturbation
Measurement: gene expression by microarray

Increased expression (98):
DHX34, HCN2, COL10A1, RDH8, SNCG, PTCH2, SCGB2A1, RB1, PLCH1, BPY2, L3MBTL1, GCNT4, AKAP8L, ST6GAL1, PSG9, NLRP3, LRRN3, HOXA7, POU6F2, KCNC1, INS, TCF15, MAP2K5, EPB41, MIER2,
SOCS3, HESX1, OAZ3, DLX5, SYCE1L, ITGB1, ADGRL3, EBF2, PBOV1, GPR37L1, NRG1, SCAND2P, GALR2, IMPG1, DDO, PIK3R4, SOX15, INVS, HOXD13, RBMY2FP, KCNJ5, CSN3, CLIC2, KLHL22, KIF25-AS1,
CCL21, SMPD1, GNRH1, ANP32A-IT1, TUT4, IGH, TJP3, APOA1, WNT3, C5AR2, NTRK3, MMRN2, SRGAP3, TOX, FAM163A, TSR3, FOXL1, NT5M, CLEC10A, LOXL3, PRSS50, GLP1R, KIF1C, FOS, TTC38,
TTC22, CHRNA3, NGLY1, KCNJ14, CELP, CD79A, GNRH2, HTR7, DDR1-DT, FAM30A, GMPR, PSTPIP1, CCL22, CSRP3, CALHM2, APPBP2, COL2A1, DRP2, KANSL3, ORM1, HTR5A, AGAP2, OR1G1

Decreased expression (99):
- ABL2 (ABL proto-oncogene 2, non-receptor tyrosine kinase)
- ADCY6 (adenylate cyclase 6)
- AGMAT (agmatinase (putative))
- ALDH3A1 (aldehyde dehydrogenase 3 family member A1)
- AMDHD2 (amidohydrolase domain containing 2)
- ARRB2 (arrestin beta 2)
- ATAD5 (ATPase family AAA domain containing 5)
- ATF7IP2 (activating transcription factor 7 interacting protein 2)
- B3GALT4 (beta-1,3-galactosyltransferase 4)
- BAG4 (BAG cochaperone 4)
- BGLAP (bone gamma-carboxyglutamate protein)
- C5 (complement C5)
- CA9 (carbonic anhydrase 9)
- CAND2 (cullin associated and neddylation dissociated 2 (putative))
- CASZ1 (castor zinc finger 1)
- CBX4 (chromobox 4)
- CCS (copper chaperone for superoxide dismutase)
- CCT6B (chaperonin containing TCP1 subunit 6B)
- CIDEB (cell death inducing DFFA like effector b)
- CISH (cytokine inducible SH2 containing protein)
- CLDN11 (claudin 11)
- CNTLN (centlein)
- CTSO (cathepsin O)
- EDN1 (endothelin 1)
- ELP6 (elongator acetyltransferase complex subunit 6)
- EMP3 (epithelial membrane protein 3 (MAM blood group))
- EMSY (EMSY transcriptional repressor, BRCA2 interacting)
- ENTPD5 (ectonucleoside triphosphate diphosphohydrolase 5)
- ERO1B (endoplasmic reticulum oxidoreductase 1 beta)
- ETNK2 (ethanolamine kinase 2)
- EVPL (envoplakin)
- FAT4 (FAT atypical cadherin 4)
- FBXL15 (F-box and leucine rich repeat protein 15)
- FBXL7 (F-box and leucine rich repeat protein 7)
- FSTL3 (follistatin like 3)
- GDAP1 (ganglioside induced differentiation associated protein 1)
- GPC3 (glypican 3)
- GPR3 (G protein-coupled receptor 3)
- GUCY1A2 (guanylate cyclase 1 soluble subunit alpha 2)
- H1-3 (H1.3 linker histone, cluster member)
- HERC6 (HECT and RLD domain containing E3 ubiquitin protein ligase family member 6)
- HSF2BP (heat shock transcription factor 2 binding protein)
- IFIT3 (interferon induced protein with tetratricopeptide repeats 3)
- IFT54 (intraflagellar transport 54)
- IL17RB (interleukin 17 receptor B)
- IMPDH1 (inosine monophosphate dehydrogenase 1)
- INF2 (inverted formin 2)
- LIG4 (DNA ligase 4)
- LYPD3 (LY6/PLAUR domain containing 3)
- MANBA (mannosidase beta)
- MAST3 (microtubule associated serine/threonine kinase 3)
- MMP3 (matrix metallopeptidase 3)
- MON1B (MON1 vesicular trafficking associated B)
- MRPS34 (mitochondrial ribosomal protein S34)
- MXD3 (MAX dimerization protein 3)
- NDRG4 (NDRG family member 4)
- NME5 (NME/NM23 family member 5)
- OTUB2 (OTU deubiquitinase, ubiquitin aldehyde binding 2)
- PAQR6 (progestin and adipoQ receptor family member 6)
- PARD6A (par-6 family cell polarity regulator alpha)
- PCK2 (phosphoenolpyruvate carboxykinase 2, mitochondrial)
- PDE8B (phosphodiesterase 8B)
- PLA2G7 (phospholipase A2 group VII)
- PLD3 (phospholipase D family member 3)
- PLEKHF1 (pleckstrin homology and FYVE domain containing 1)
- PLEKHO1 (pleckstrin homology domain containing O1)
- PMCH (pro-melanin concentrating hormone)
- POMT2 (protein O-mannosyltransferase 2)
- PRR4 (proline rich 4)
- PTGS2 (prostaglandin-endoperoxide synthase 2)
- PTK7 (protein tyrosine kinase 7 (inactive))
- R3HCC1L (R3H domain and coiled-coil containing 1 like)
- RELB (RELB proto-oncogene, NF-kB subunit)
- RPH3AL (rabphilin 3A like (without C2 domains))
- S100A6 (S100 calcium binding protein A6)
- SARS2 (seryl-tRNA synthetase 2, mitochondrial)
- SIRT6 (sirtuin 6)
- SLAMF7 (SLAM family member 7)
- SLC6A9 (solute carrier family 6 member 9)
- SMG9 (SMG9 nonsense mediated mRNA decay factor)
- SMR3A (submaxillary gland androgen regulated protein 3A)
- SPRYD7 (SPRY domain containing 7)
- SSTR4 (somatostatin receptor 4)
- STK16 (serine/threonine kinase 16)
- TH (tyrosine hydroxylase)
- TMEM242 (transmembrane protein 242)
- TNFSF9 (TNF superfamily member 9)
- TRAPPC6A (trafficking protein particle complex subunit 6A)
- TXK (TXK tyrosine kinase)
- TXLNG (taxilin gamma)
- USP18 (ubiquitin specific peptidase 18)
- WDR33 (WD repeat domain 33)
- WFDC2 (WAP four-disulfide core domain 2)
- XPNPEP3 (X-prolyl aminopeptidase 3)
- ZFYVE21 (zinc finger FYVE-type containing 21)
- ZNF230 (zinc finger protein 230)
- ZNF492 (zinc finger protein 492)
- ZNF606 (zinc finger protein 606)
- ZNF711 (ZFX family zinc finger ZNF711)

Set: canadine-4020
